CRCGN011_HEPG2_24H:P04
Homo sapiens, Harmonizome dataset Carcinogenome Chemical Perturbation Carcinogenicity Signatures

dehydroepiandrosterone 5.0 um perturbation at 24 h in HEPG2 (Carcinogenome)

Set type: small molecule perturbation
Association: gene-small molecule perturbation associations by differential expression of gene following small molecule perturbation
Measurement: gene expression by L1000 assay

Increased expression (46):
- EZH2 (enhancer of zeste 2 polycomb repressive complex 2 subunit)
- CHMP6 (charged multivesicular body protein 6)
- NMU (neuromedin U)
- P4HTM (prolyl 4-hydroxylase, transmembrane)
- UBQLN2 (ubiquilin 2)
- CSK (C-terminal Src kinase)
- INPP4B (inositol polyphosphate-4-phosphatase type II B)
- PPARG (peroxisome proliferator activated receptor gamma)
- GFOD1 (Gfo/Idh/MocA-like oxidoreductase domain containing 1)
- ABHD4 (abhydrolase domain containing 4, N-acyl phospholipase B)
- PRKCH (protein kinase C eta)
- NUDT9 (nudix hydrolase 9)
- BAD (BCL2 associated agonist of cell death)
- GPER1 (G protein-coupled estrogen receptor 1)
- MEST (mesoderm specific transcript)
- ZDHHC6 (zDHHC palmitoyltransferase 6)
- NNT (nicotinamide nucleotide transhydrogenase)
- GTF2A2 (general transcription factor IIA subunit 2)
- MELK (maternal embryonic leucine zipper kinase)
- RPS6KB1 (ribosomal protein S6 kinase B1)
- TMED10 (transmembrane p24 trafficking protein 10)
- DENR (density regulated re-initiation and release factor)
- HMG20B (high mobility group 20B)
- CBLL1 (Cbl proto-oncogene like 1)
- SYCP2 (synaptonemal complex protein 2)
- NUP153 (nucleoporin 153)
- VGLL4 (vestigial like family member 4)
- KCNN2 (potassium calcium-activated channel subfamily N member 2)
- TAC1 (tachykinin precursor 1)
- CD320 (CD320 molecule)
- DNM1L (dynamin 1L)
- CAMK1 (calcium/calmodulin dependent protein kinase I)
- NT5DC2 (5'-nucleotidase domain containing 2)
- NLRP2B (NLR family pyrin domain containing 2B)
- HELZ (helicase with zinc finger)
- GALNT11 (polypeptide N-acetylgalactosaminyltransferase 11)
- NDRG3 (NDRG family member 3)
- PGAM4 (phosphoglycerate mutase family member 4)
- MRPL12 (mitochondrial ribosomal protein L12)
- POLE2 (DNA polymerase epsilon 2, accessory subunit)
- FASTKD5 (FASTK mitochondrial RNA regulator 5)
- JMJD1C (jumonji domain containing 1C)
- MCOLN1 (mucolipin TRP cation channel 1)
- PCBD1 (pterin-4 alpha-carbinolamine dehydratase 1)
- PDLIM1 (PDZ and LIM domain 1)
- CYBC1 (cytochrome b-245 chaperone 1)

Decreased expression (55):
- TLCD3A (TLC domain containing 3A)
- CDC20 (cell division cycle 20)
- ZNF586 (zinc finger protein 586)
- LAP3 (leucine aminopeptidase 3)
- MRPS2 (mitochondrial ribosomal protein S2)
- DNAJA3 (DnaJ heat shock protein family (Hsp40) member A3)
- PCNA (proliferating cell nuclear antigen)
- OXA1L (OXA1L mitochondrial inner membrane insertase)
- BMP4 (bone morphogenetic protein 4)
- LSM6 (LSM6 homolog, U6 small nuclear RNA and mRNA degradation associated)
- MAPK13 (mitogen-activated protein kinase 13)
- TARBP1 (tRNA guanosine 2 -O-methyltransferase TARBP1)
- CCNB2 (cyclin B2)
- GNA11 (G protein subunit alpha 11)
- ATP6V0B (ATPase H+ transporting V0 subunit b)
- DERA (deoxyribose-phosphate aldolase)
- NHEJ1 (non-homologous end joining factor 1)
- KCNJ2 (potassium inwardly rectifying channel subfamily J member 2)
- CARMIL1 (capping protein regulator and myosin 1 linker 1)
- FAM222B (family with sequence similarity 222 member B)
- MED27 (mediator complex subunit 27)
- CDC25B (cell division cycle 25B)
- SQOR (sulfide quinone oxidoreductase)
- ATP6V1D (ATPase H+ transporting V1 subunit D)
- DDN (dendrin)
- FAIM (Fas apoptotic inhibitory molecule)
- KRT6B (keratin 6B)
- KIF2C (kinesin family member 2C)
- CD38 (CD38 molecule)
- PRRG1 (proline rich and Gla domain 1)
- BCKDHA (branched chain keto acid dehydrogenase E1 subunit alpha)
- VPS52 (VPS52 subunit of GARP complex)
- SDC1 (syndecan 1)
- GPN2 (GPN-loop GTPase 2)
- CHIC2 (cysteine rich hydrophobic domain 2)
- MUC13 (mucin 13, cell surface associated)
- NDOR1 (NADPH dependent diflavin oxidoreductase 1)
- SF3A3 (splicing factor 3a subunit 3)
- PRRX2 (paired related homeobox 2)
- HSPA1A (heat shock protein family A (Hsp70) member 1A)
- TSC1 (TSC complex subunit 1)
- BTNL8 (butyrophilin like 8)
- FEV (FEV transcription factor, ETS family member)
- SLC35F2 (solute carrier family 35 member F2)
- IL7R (interleukin 7 receptor)
- ST3GAL1 (ST3 beta-galactoside alpha-2,3-sialyltransferase 1)
- IPO13 (importin 13)
- ANAPC2 (anaphase promoting complex subunit 2)
- ZNF747 (zinc finger protein 747)
- PRPF4 (pre-mRNA splicing tri-snRNP complex factor PRPF4)
- SPOUT1 (SPOUT domain containing methyltransferase 1)
- XPNPEP1 (X-prolyl aminopeptidase 1)
- CRMP1 (collapsin response mediator protein 1)
- TOMM34 (translocase of outer mitochondrial membrane 34)
- TFCP2L1 (transcription factor CP2 like 1)
